Set: CRCGN015_HEPG2_48H:O23
Species: Homo sapiens
Database: Harmonizome dataset Carcinogenome Chemical Perturbation Carcinogenicity Signatures
Description: acetamide 35.0 um perturbation at 48 h in HEPG2 (Carcinogenome)
Set type: small molecule perturbation
Association: gene-small molecule perturbation associations by differential expression of gene following small molecule perturbation
Measurement: gene expression by L1000 assay

Increased expression (12):
COQ8A, STAP2, HDGFL3, CCNF, IKBKB, SIRT3, KLHL21, TRAK2, NPM3, CLPX, ZBTB5, XK

Decreased expression (20):
DNAJA3, CXADR, FBXL12, HEATR1, PECR, S100P, APOH, ALDH1A1, GATC, DND1, SEC22A, ENTPD7, UPK3B, HAVCR1, CRYGD, TM9SF2, SLC2A9, ATP12A, SPRING1, HEBP1
